Set: BRD-K64634304_Retinoic acid_PL21_6.0_h_40.0_um
Species: Homo sapiens
Database: Harmonizome dataset LINCS L1000 CMAP Signatures of Differentially Expressed Genes for Small Molecules
Set type: small molecule perturbation
Association: gene-small molecule associations by differential expression of gene following small molecule perturbation
Measurement: gene expression by L1000 assay

Increased expression (84):
- 1060P11.3
- ABCA1 (ATP binding cassette subfamily A member 1)
- AIF1 (allograft inflammatory factor 1)
- AKR1C1 (aldo-keto reductase family 1 member C1)
- AKR1C2 (aldo-keto reductase family 1 member C2)
- AKR1C3 (aldo-keto reductase family 1 member C3)
- ATP10A (ATPase phospholipid transporting 10A (putative))
- ATP9A (ATPase phospholipid transporting 9A)
- BET1 (Bet1 golgi vesicular membrane trafficking protein)
- BTG3 (BTG anti-proliferation factor 3)
- C5AR1 (complement C5a receptor 1)
- C6orf62 (chromosome 6 open reading frame 62)
- CA12 (carbonic anhydrase 12)
- CA2 (carbonic anhydrase 2)
- CCNA1 (cyclin A1)
- CCR1 (C-C motif chemokine receptor 1)
- CD163 (CD163 molecule)
- CES1 (carboxylesterase 1)
- CFB (complement factor B)
- CHI3L1 (chitinase 3 like 1)
- CHI3L2 (chitinase 3 like 2)
- CLEC2B (C-type lectin domain family 2 member B)
- CLEC5A (C-type lectin domain containing 5A)
- CLIC4 (CLIC family member 4)
- COL5A2 (collagen type V alpha 2 chain)
- COLEC12 (collectin subfamily member 12)
- CPS1 (carbamoyl-phosphate synthase 1)
- CXCL5 (C-X-C motif chemokine ligand 5)
- CXCR4 (C-X-C motif chemokine receptor 4)
- CYP1B1 (cytochrome P450 family 1 subfamily B member 1)
- DDIT4 (DNA damage inducible transcript 4)
- DUSP6 (dual specificity phosphatase 6)
- FABP4 (fatty acid binding protein 4)
- FN1 (fibronectin 1)
- FOXO1 (forkhead box O1)
- FTH1 (ferritin heavy chain 1)
- GLRX (glutaredoxin)
- GPX3 (glutathione peroxidase 3)
- HMOX1 (heme oxygenase 1)
- HNMT (histamine N-methyltransferase)
- HOXD1 (homeobox D1)
- IFI44 (interferon induced protein 44)
- IFITM1 (interferon induced transmembrane protein 1)
- IL13RA1 (interleukin 13 receptor subunit alpha 1)
- KCNS3 (potassium voltage-gated channel modifier subfamily S member 3)
- KYNU (kynureninase)
- LOC100505650
- LSP1 (lymphocyte specific protein 1)
- MAP1B (microtubule associated protein 1B)
- MAP7 (microtubule associated protein 7)
- NOTCH1 (notch receptor 1)
- NQO1 (NAD(P)H quinone dehydrogenase 1)
- OLR1 (oxidized low density lipoprotein receptor 1)
- PMAIP1 (phorbol-12-myristate-13-acetate-induced protein 1)
- POLD4 (DNA polymerase delta 4, accessory subunit)
- PON3 (paraoxonase 3)
- PROM1 (prominin 1)
- RAB31 (RAB31, member RAS oncogene family)
- RBKS (ribokinase)
- RGS10 (regulator of G protein signaling 10)
- RNASE1 (ribonuclease A family member 1, pancreatic)
- SCGB1D2 (secretoglobin family 1D member 2)
- SCGB2A1 (secretoglobin family 2A member 1)
- SCGB2A2 (secretoglobin family 2A member 2)
- SDC2 (syndecan 2)
- SELENOP (selenoprotein P)
- SLA (Src like adaptor)
- SLC2A5 (solute carrier family 2 member 5)
- SLC38A1 (solute carrier family 38 member 1)
- SLC38A2 (solute carrier family 38 member 2)
- SLC7A11 (solute carrier family 7 member 11)
- SORBS1 (sorbin and SH3 domain containing 1)
- SPOCK1 (SPARC (osteonectin), cwcv and kazal like domains proteoglycan 1)
- SPP1 (secreted phosphoprotein 1)
- SRD5A1 (steroid 5 alpha-reductase 1)
- TFPI2 (tissue factor pathway inhibitor 2)
- TGM2 (transglutaminase 2)
- TMEM158 (transmembrane protein 158)
- TNNT1 (troponin T1, slow skeletal type)
- TPD52L1 (TPD52 like 1)
- TREM1 (triggering receptor expressed on myeloid cells 1)
- TUBA4A (tubulin alpha 4a)
- VCAN (versican)
- WDTC1 (WD and tetratricopeptide repeats 1)

Decreased expression (50):
- EIF3B (eukaryotic translation initiation factor 3 subunit B)
- CSRP2 (cysteine and glycine rich protein 2)
- ROBO1 (roundabout guidance receptor 1)
- SELE (selectin E)
- TFF3 (trefoil factor 3)
- IGL (immunoglobulin lambda locus)
- MGP (matrix Gla protein)
- S100A10 (S100 calcium binding protein A10)
- TIMM13 (translocase of inner mitochondrial membrane 13)
- TCF3 (transcription factor 3)
- PUS7 (pseudouridine synthase 7)
- IFRD2 (interferon related developmental regulator 2)
- S100A7 (S100 calcium binding protein A7)
- FOSB (FosB proto-oncogene, AP-1 transcription factor subunit)
- LSM7 (LSM7 homolog, U6 small nuclear RNA and mRNA degradation associated)
- MYC (MYC proto-oncogene, bHLH transcription factor)
- NOLC1 (nucleolar and coiled-body phosphoprotein 1)
- NIP7 (nucleolar pre-rRNA processing protein NIP7)
- BMP2 (bone morphogenetic protein 2)
- SEH1L (SEH1 like nucleoporin)
- FKBP14 (FKBP prolyl isomerase 14)
- RALBP1 (ralA binding protein 1)
- ENC1 (ectodermal-neural cortex 1)
- PRMT1 (protein arginine methyltransferase 1)
- CAST (calpastatin)
- AEBP1 (AE binding protein 1)
- MRPL12 (mitochondrial ribosomal protein L12)
- BCL2 (BCL2 apoptosis regulator)
- IGHD (immunoglobulin heavy constant delta)
- IGKC (immunoglobulin kappa constant)
- IGLJ3 (immunoglobulin lambda joining 3)
- CDH3 (cadherin 3)
- NFIB (nuclear factor I B)
- ODC1 (ornithine decarboxylase 1)
- PPP2R5E (protein phosphatase 2 regulatory subunit B'epsilon)
- PSMG1 (proteasome assembly chaperone 1)
- KRT14 (keratin 14)
- SMYD2 (SET and MYND domain containing 2)
- CLEC11A (C-type lectin domain containing 11A)
- FAM3C (FAM3 metabolism regulating signaling molecule C)
- IGHM (immunoglobulin heavy constant mu)
- TLE1 (TLE family member 1, transcriptional corepressor)
- WDR3 (WD repeat domain 3)
- KLF4 (KLF transcription factor 4)
- PTGDS (prostaglandin D2 synthase)
- TFRC (transferrin receptor)
- NOP16 (NOP16 nucleolar protein)
- CD320 (CD320 molecule)
- AZU1 (azurocidin 1)
- POLR2H (RNA polymerase II, I and III subunit H)
